Organism: Homo sapiens
Source: Enrichr library LINCS L1000 Chem Pert
Set type: genes differentially expressed after treatment with a drug or compound
Resource: https://clue.io/

Up-regulated or higher (88):
- AASS (aminoadipate-semialdehyde synthase)
- ABCA4 (ATP binding cassette subfamily A member 4)
- ABCF2 (ATP binding cassette subfamily F member 2)
- ACAA2 (acetyl-CoA acyltransferase 2)
- ACVR1 (activin A receptor type 1)
- ADAMTS8 (ADAM metallopeptidase with thrombospondin type 1 motif 8)
- ADCY9 (adenylate cyclase 9)
- ADCYAP1 (adenylate cyclase activating polypeptide 1)
- ADH5 (alcohol dehydrogenase 5 (class III), chi polypeptide)
- AKR1C1 (aldo-keto reductase family 1 member C1)
- AKR1C3 (aldo-keto reductase family 1 member C3)
- ANO10 (anoctamin 10)
- APBA1 (amyloid beta precursor protein binding family A member 1)
- APC (APC regulator of Wnt signaling pathway)
- APC2 (APC regulator of Wnt signaling pathway 2)
- APEH (acylaminoacyl-peptide hydrolase)
- ARHGAP19 (Rho GTPase activating protein 19)
- ARHGAP22 (Rho GTPase activating protein 22)
- ARIH1 (ariadne RBR E3 ubiquitin protein ligase 1)
- ASMTL (acetylserotonin O-methyltransferase like)
- ASRGL1 (asparaginase and isoaspartyl peptidase 1)
- BIRC2 (baculoviral IAP repeat containing 2)
- BMAL1 (basic helix-loop-helix ARNT like 1)
- BMP10 (bone morphogenetic protein 10)
- BRAP (BRCA1 associated protein)
- BTD (biotinidase)
- C19orf53 (chromosome 19 open reading frame 53)
- C1orf35 (chromosome 1 open reading frame 35)
- C5 (complement C5)
- CEP76 (centrosomal protein 76)
- CEP85 (centrosomal protein 85)
- CETN1 (centrin 1)
- CLDN15 (claudin 15)
- COLGALT2 (collagen beta(1-O)galactosyltransferase 2)
- CPN2 (carboxypeptidase N subunit 2)
- CPNE6 (copine 6)
- CREB1 (cAMP responsive element binding protein 1)
- CYP4F11 (cytochrome P450 family 4 subfamily F member 11)
- CYP51A1 (cytochrome P450 family 51 subfamily A member 1)
- DCAF11 (DDB1 and CUL4 associated factor 11)
- DCK (deoxycytidine kinase)
- DDX3X (DEAD-box helicase 3 X-linked)
- DLEC1 (DLEC1 cilia and flagella associated protein)
- DMWD (DM1 locus, WD repeat containing)
- DPT (dermatopontin)
- DPYSL4 (dihydropyrimidinase like 4)
- EIF3A (eukaryotic translation initiation factor 3 subunit A)
- EPOR (erythropoietin receptor)
- ERAL1 (Era like 12S mitochondrial rRNA chaperone 1)
- ERG (ETS transcription factor ERG)
- ESR1 (estrogen receptor 1)
- FAIM (Fas apoptotic inhibitory molecule)
- FAM135A (family with sequence similarity 135 member A)
- FBXO9 (F-box protein 9)
- FGA (fibrinogen alpha chain)
- FKBP1A (FKBP prolyl isomerase 1A)
- FOXG1 (forkhead box G1)
- FRZB (frizzled related protein)
- FZD1 (frizzled class receptor 1)
- GADD45B (growth arrest and DNA damage inducible beta)
- GARRE1 (granule associated Rac and RHOG effector 1)
- GATA3 (GATA binding protein 3)
- GHR (growth hormone receptor)
- GRN (granulin precursor)
- GRTP1 (growth hormone regulated TBC protein 1)
- GTF2H3 (general transcription factor IIH subunit 3)
- H3C8 (H3 clustered histone 8)
- HEMK1 (HemK methyltransferase 1, mitochondrial release factors N(5)-glutamine)
- KCNJ12 (potassium inwardly rectifying channel subfamily J member 12)
- KIRREL1 (kirre like nephrin family adhesion molecule 1)
- MBNL2 (muscleblind like splicing regulator 2)
- NKAPD1 (NKAP domain containing 1)
- PAX8 (paired box 8)
- PLS1 (plastin 1)
- POU5F1P4 (POU class 5 homeobox 1 pseudogene 4)
- PPP1R17 (protein phosphatase 1 regulatory subunit 17)
- PTK2B (protein tyrosine kinase 2 beta)
- RFX5 (regulatory factor X5)
- SIRT3 (sirtuin 3)
- SLC14A2 (solute carrier family 14 member 2)
- SLC2A6 (solute carrier family 2 member 6)
- STIMATE (STIM activating enhancer)
- TCP11L1 (t-complex 11 like 1)
- TLCD3A (TLC domain containing 3A)
- TRIM13 (tripartite motif containing 13)
- UTP25 (UTP25 small subunit processome component)
- WASHC3 (WASH complex subunit 3)
- ZC3H7B (zinc finger CCCH-type containing 7B)

Down-regulated or lower (14):
- SMAD3 (SMAD family member 3)
- PLK1 (polo like kinase 1)
- CCNC (cyclin C)
- CCND2 (cyclin D2)
- HROB (homologous recombination factor with OB-fold)
- EGFR (epidermal growth factor receptor)
- AAK1 (AP2 associated kinase 1)
- MTCL1 (microtubule crosslinking factor 1)
- FUBP1 (far upstream element binding protein 1)
- BMP3 (bone morphogenetic protein 3)
- ALOX5AP (arachidonate 5-lipoxygenase activating protein)
- YRDC (yrdC N6-threonylcarbamoyltransferase domain containing)
- TCP10L3 (t-complex 10 like 3 (pseudogene))
- DNTTIP2 (deoxynucleotidyltransferase terminal interacting protein 2)

Set: CPC009 MCF7 6H-BRD-K14788918-10.0
